Set: GSE165548 2 V 1 GEMCITABINE HUMAN
Species: Homo sapiens
Database: Enrichr library RummaGEO DrugPerturbations 2025
Study: GSE165548
Set type: genes differentially expressed after treatment with a drug or compound
Resource: https://rummageo.com/

Up-regulated or higher (277):
ABCA1, ACVR2A, AGPAT5, AGTPBP1, AK4, AKAP10, AKAP6, AKT3, ALDH1L2, ALG13, ALMS1, ANKHD1, ANKRD17, ANKRD34B, ANKRD6, ANO6, AP3M2, ARFGEF3, ASAP1, ASPH, ATP2C1, ATP7A, BBS2, BBS5, BPTF,
BTAF1, C5, C6orf62, CAMK2D, CAPRIN2, CBX5, CCDC150, CCDC71L, CCNI, CCNL1, CERS6, CFAP44, CFAP70, CHRFAM7A, CHRNA5, CHSY1, CLCN5, CNKSR3, COA5, CPEB2, CRYZL1, CWF19L2, DARS2, DHX40, DIPK2A,
DIXDC1, DNAJC6, EGLN1, EIF2AK3, EIF2S3, EIF4A2, EMB, ENOSF1, EPHA4, ERO1A, F2R, F8, FAM161A, FBXO43, FBXW7, FLVCR1, FMNL2, FNBP4, FNIP1, FNIP2, FOXJ3, FOXN3, GALC, GALNT12, GBE1,
GCC2, GCFC2, GLCE, GOLGA6L9, GOLGA8A, GOLGA8B, GPAT3, GPBP1, GPM6B, GPR160, GRIA3, GRSF1, GSPT2, GUCY2C, HACE1, HCN1, HEATR1, HOMER1, HPS3, IARS1, IFT81, IGFBP5, IL1RAP, INHBA, INVS,
IQCB1, IQGAP2, ITGA7, IVNS1ABP, KHDC4, KLHDC2, KNTC1, LHX1, LMLN, LNPK, LPAR3, LPAR5, LRP11, LTA4H, LXN, MAGI3, MAOA, MAP3K21, MCOLN3, MITD1, MSANTD2, MTARC1, MTARC2, MTR, NAP1L1,
NEBL, NEK1, NEK10, NFXL1, NGLY1, NIPSNAP3B, NLN, NPHP1, OFD1, OGT, OR14L1, OR2AG1, OR2H2, OSBPL1A, OSBPL9, OSMR, PALLD, PAQR5, PARP11, PCYOX1L, PDE7A, PDGFD, PDK3, PHF20, PIAS2,
PLA2R1, PLAG1, PLEKHH1, PLOD2, PM20D1, PNMA2, POC1B, POT1, PRELID2, PRKAA2, PRKAB2, PRKD3, PRKX, PTCD2, PTK2, PWWP2A, QPCT, RAB3B, RABEP1, RALGPS2, RCOR1, RET, REV1, RGS5, RHOBTB3,
RMND1, RNF217, RNMT, ROBO1, RORA, RPGRIP1L, RRAGD, RTTN, SAMD12, SAMD5, SCARB2, SEL1L3, SENP2, SHOX2, SKIL, SLC23A1, SLC30A6, SLC35G2, SLC39A9, SLC9A7, SLF1, SLTM, SMAD9, SMIM8, SPICE1,
SPOCK1, ST8SIA6, STK17A, STS, STXBP5L, SYNM, TAF1A, TBC1D9, TCERG1, TENT2, THSD4, TIGD1, TLCD4-RWDD3, TMEM131, TMEM260, TNRC6A, TPM4, TRABD2A, TRAF5, TSC22D1, TSLIG2, TSPAN13, TTC3, TUBE1, TXLNG,
UAP1, UGCG, UHRF2, ULBP1, ULBP3, UPRT, USP28, USP6, VCL, VPS8, WEE1, WNT2B, WRN, WSB1, ZBED8, ZBTB1, ZBTB2, ZBTB26, ZC3H11A, ZDHHC6, ZFP82, ZMYM2, ZNF136, ZNF14, ZNF215,
ZNF224, ZNF248, ZNF26, ZNF266, ZNF286A, ZNF302, ZNF331, ZNF391, ZNF404, ZNF443, ZNF461, ZNF470, ZNF471, ZNF512, ZNF529, ZNF548, ZNF585B, ZNF597, ZNF681, ZNF761, ZNF766, ZNF789, ZNF808, ZNF814, ZNF816,
ZNF84, ZSCAN26

Down-regulated or lower (910):
AAMDC, ABHD11, ACOT1, ACOT2, ACP2, ACTN4, ACY1, ADAMTSL2, ADSL, ADTRP, AFMID, AHNAK, AIFM1, AIFM2, AIMP2, AK5, AKR1E2, ALAS1, ALDH3A1, ALDH3A2, ALDH7A1, ALG1, ALKBH2, ALKBH7, AMER1,
AMOTL2, AMPD2, ANAPC11, ANAPC16, ANKEF1, ANKRD2, ANKRD35, ANKRD65, ANP32A, ANTKMT, ANXA1, ANXA2, AP1M1, AP1S1, AP4M1, AP5S1, APH1A, APOBEC3C, APOL1, APOL2, APOL3, APOM, AQP7, ARAF, ARF5,
ARHGEF17, ARL3, ARMC6, ARPC3, ARPC4-TTLL3, ARPIN-AP3S2, ARTN, ASB1, ASB16, ASB2, ASB8, ASPHD1, ATAD3C, ATF5, ATF6B, ATG101, ATG2A, ATOX1, ATP5F1A, ATP5F1E, ATP5MC1, ATP5MC2, ATP5MF, ATP5MG, ATP5MJ,
ATP5PD, ATP6V0E1, ATP6V1E1, AURKAIP1, AXIN2, B3GALT6, B3GAT3, B4GALT2, BAG3, BAHD1, BAK1, BANF1, BARX2, BAX, BCAP31, BCAR1, BCAS4, BCL2L13, BCL3, BCL7B, BLCAP, BLVRB, BMF, BOLA2B, BPI,
BRICD5, BRK1, BUB1B-PAK6, BUD23, C11orf16, C14orf119, C19orf25, C1orf216, C1S, C22orf23, C6orf136, C6orf15, C9orf78, CABLES1, CACNA1A, CADM4, CALB2, CARHSP1, CAVIN1, CAVIN3, CBR3, CBX6, CBX7, CC2D1A, CC2D1B,
CCDC107, CCDC12, CCDC124, CCDC61, CCDC71, CCDC86, CCDC9B, CCL5, CCM2L, CCND3, CCT5, CD27, CD2BP2, CD52, CD63, CD82, CD9, CDC123, CDC42BPG, CDC42EP2, CDC42EP4, CDCA8, CDH5, CDIP1, CDK2AP2,
CDKN2C, CDKN2D, CDPF1, CDSN, CEBPB, CENPW, CENPX, CFAP73, CGN, CHCHD1, CHD7, CHDH, CHI3L2, CHLSN, CHRNA9, CHRNB1, CHTF8, CIAO2B, CIAPIN1, CIMAP1C, CITED4, CKLF, CLCF1, CLDN4, CLIC1,
CNIH3, CNPPD1, CNPY4, COMMD1, COMMD4, COMMD5, COPE, COPS7A, COPS9, COPZ1, COPZ2, CORO1B, COX17, COX6A1, COX6B1, COX6C, COX7A2, COX7B, COX8A, COXFA4, CPA1, CPA5, CPXM2, CRABP2, CRACDL,
CRADD, CRCP, CRIP2, CRISPLD2, CSKMT, CSPG4, CSTF2, CTSS, CTSZ, CUEDC1, CX3CL1, CX3CR1, CXCL10, CYB5B, CYREN, CYSTM1, DAG1, DBI, DCTN2, DCTPP1, DCXR, DDR1, DERPC, DESI2, DEXI,
DHDDS, DHDH, DHRS4, DLST, DNAJB13, DNAJB5, DNAJC14, DNAJC7, DNASE2, DNPEP, DNPH1, DOHH, DPM3, DRC10, DTD1, DTYMK, ECRG4, EDN2, EEIG1, EEPD1, EIF3F, EIF3I, EIF4A1, EIF5AL1, ELF3,
ELOF1, ELOVL1, EMC10, EMC6, EMC8, EML2, ERCC1, ERGIC3, ERH, ERVK3-1, ESRRA, ETF1, ETFB, EVA1B, EXOSC5, FADD, FAM107B, FAM78A, FAT2, FBL, FBLN5, FBXL15, FBXL18, FCSK, FEM1C,
FIS1, FKBP2, FKBP4, FKRP, FMC1-LUC7L2, FOXD2, FOXI1, FOXK1, FOXO4, FRAS1, FRMPD3, FSCN1, FUNDC2, FZD8, G6PC3, GADD45GIP1, GALE, GANAB, GATAD2A, GATD1, GCAT, GDF15, GFER, GGT7, GHRHR,
GIGYF1, GIMAP2, GINS4, GIPC1, GKN1, GLYCTK, GORASP1, GPATCH4, GPX1, GRHL3, GRHPR, GRPEL1, GRWD1, GSTZ1, H1-0, H1-2, H2AC12, H2BC11, H2BC12, H3C7, H4C15, HARBI1, HAS3, HAX1, HDGF,
HEXA, HGD, HINT2, HIRIP3, HLA-A, HM13, HMBS, HMGCS2, HMOX1, HNRNPA1, HNRNPAB, HNRNPUL1, HOMER3, HOXA11, HOXB8, HPS6, HSD17B4, HTATIP2, HTRA2, IFITM3, IGFBP2, IGFBP4, IL16, IL17RB, IL32,
INMT, INPP5K, INTS15, IRF1, IRF2, ISOC2, JUP, KANK2, KANK4, KCNH8, KCNJ5, KDELR1, KDM4A, KIF22, KIF9, KLF16, KLHDC3, KLHDC8B, KLHL25, KLK6, KLK8, KLRC4-KLRK1, KNG1, KRT15, KRT16,
KRT18, KRT19, KRT3, KRT5, KRT7, KRT74, KRT75, KRT80, KRT86, LAMTOR1, LAMTOR2, LAMTOR4, LASP1, LDHB, LDLR, LEFTY1, LEFTY2, LENG9, LGALS1, LIMD1, LLGL1, LMBR1L, LMNA, LRFN2, LSM2,
LTAP1, LY6E, MAF1, MAFK, MAGOHB, MAP7D1, MARCHF10, MARCHF2, MARCKSL1, MCHR1, MCOLN1, MCRIP2, MDH1, MDP1, MED18, MEST, METTL1, METTL13, METTL2A, MFGE8, MGP, MGST3, MIA, MICA, MICAL2,
MICOS13, MIDN, MIEN1, MINDY4, MLF2, MLXIPL, MMP11, MOGAT1, MOGAT3, MOK, MON1A, MPRIP, MPST, MPV17, MPV17L2, MRPL11, MRPL17, MRPL20, MRPL24, MRPL30, MRPL33, MRPL37, MRPL38, MRPL4, MRPL40,
MRPL41, MRPL49, MRPL51, MRPS11, MRPS18A, MRPS18B, MRPS23, MRPS24, MRPS34, MRTO4, MT1A, MT1E, MT1F, MT1G, MT1M, MT1X, MT2A, MTA2, MTG1, MTRFR, MUC12, MYADM, MYL2, MYPOP, NAA38,
NAGLU, NAGS, NAIF1, NAT14, NCAPG, NCBP2AS2, NCK2, NDE1, NDRG2, NDUFA1, NDUFA13, NDUFA2, NDUFA3, NDUFA7, NDUFA8, NDUFA9, NDUFAF3, NDUFB2, NDUFB4, NDUFB7, NDUFB8, NDUFB9, NDUFC1, NDUFS2, NDUFS3,
NDUFS6, NDUFS8, NDUFV3, NEIL2, NFKBIB, NFKBIL1, NICN1, NME1, NME2, NME4, NOL6, NOP10, NOP14, NOP16, NPPC, NQO1, NSUN5, NTN1, NTPCR, NUBP2, NUDT16, NUTF2, NXT1, OAZ1, OAZ2,
OLFM4, OR4F16, OR4F29, ORMDL2, ORMDL3, OSR1, PACSIN3, PADI3, PAOX, PAQR6, PAQR7, PARD6A, PARK7, PBX2, PBXIP1, PCBD1, PCBP4, PCED1B, PDAP1, PDF, PDGFB, PDLIM1, PDRG1, PDZD11, PEBP1,
PET100, PEX5, PFDN6, PFN1, PGAM5, PGPEP1, PHETA1, PHF13, PHF23, PHF5A, PHGDH, PHOSPHO1, PIERCE1, PIGS, PIM2, PIM3, PIMREG, PINX1, PIP4P1, PITX1, PKD1L2, PKDCC, PLAAT4, PLAT, PLAU,
PLEKHA7, PLEKHB1, PLEKHG6, PML, PMVK, PNKD, POLD4, POLR2E, POLR2F, POLR2G, POLR2J, POLR2L, POLR3K, POMZP3, POTEF, PPIA, PPIC, PPIF, PPIH, PRADC1, PRDX1, PRPF19, PRR13, PRSS33, PSD2,
PSEN2, PSENEN, PSMA7, PSMB1, PSMB10, PSMB2, PSMB3, PSMB4, PSMB5, PSMB6, PSMB7, PSMB8, PSMB9, PSMC2, PSMC4, PSMC5, PSMD13, PSMD4, PSME2, PSORS1C1, PSORS1C2, PTBP1, PTGES3L-AARSD1, PTK7, PUF60,
PUS1, PXDC1, PYM1, RAB13, RAB1B, RAB43, RABEPK, RANGRF, RARRES2, RASL11A, RASSF1, RASSF4, RASSF6, RAVER1, RBM14-RBM4, RBM3, RBM4, RBM42, RBM8A, RCAN1, RCC1, RCC2, RCSD1, RETREG3, RETSAT,
RHOC, RHOG, RIMBP2, RIOX1, RIPK4, RNASEK, RNF121, RNF187, RNF5, RNF7, ROMO1, RP1L1, RPL26L1, RPP25L, RPS19BP1, RPS7, RTCB, RTP4, S100A11, S100A13, S100A2, S100A3, S100A4, S100A5, S100A6,
S100A9, SAA2, SAC3D1, SAP18, SBK2, SCAF1, SCARF2, SCHIP1, SCNN1B, SCPEP1, SDC4, SDF2, SDF2L1, SDHC, SDSL, SEC13, SEC14L2, SEC61B, SEC61G, SELENBP1, SELENOK, SELENOM, SELENOW, SERPINA5, SERPINB1,
SERPINF1, SERPINH1, SERTAD1, SERTAD3, SF3B3, SFRP1, SH3BP4, SH3BP5L, SHROOM3, SIRPA, SLC10A3, SLC12A9, SLC16A2, SLC25A11, SLC25A20, SLC25A21, SLC25A5, SLC35F6, SLC39A1, SLC39A7, SLC3A2, SLC43A2, SLC47A2, SLC50A1, SLC52A2,
SLC61A1, SLC6A9, SLIRP, SMDT1, SMOC1, SMYD1, SNF8, SNPH, SNRNP35, SNRPB, SNRPD3, SNRPF, SNX11, SNX12, SP8, SPACDR, SPARCL1, SPC24, SPINT2, SPRYD4, SPSB1, SRF, SRP14, SSBP3, SSNA1,
SSR2, ST6GALNAC4, STAC3, STAT3, STIP1, STK16, STK32C, STOML1, STRA8, STUM, SULF2, SULT1A1, SUMF2, SUN2, SUPT4H1, SURF4, SURF6, SWI5, SYCE3, TACC2, TADA3, TAF10, TAF6L, TAGLN2, TAPBP,
TAX1BP3, TBC1D7, TBCB, TCEAL4, TCF7, TEAD2, TEAD4, TECR, TEF, TENM2, TEX101, TEX264, TFCP2L1, TFPT, TGIF2, TGM2, THSD1, TIMM10, TIMM13, TIMM17B, TIMM50, TIMM8B, TIMMDC1, TINAGL1, TKFC,
TKT, TMBIM1, TMC6, TMCC3, TMED4, TMED9, TMEM11, TMEM132E, TMEM141, TMEM179B, TMEM208, TMEM219, TMEM229B, TMEM256, TMEM278, TMEM37, TMEM81, TMEM91, TMSB4X, TNFAIP2, TNFRSF12A, TOMM22, TOMM6, TOR3A, TP53,
TP53I3, TPPP, TPRN, TRAF3IP2, TRAFD1, TRAPPC3, TRAPPC4, TRIB2, TRIB3, TRIM16, TRIM21, TRIM29, TRIM68, TRIM8, TRNP1, TRUB2, TSEN34, TSFM, TSG101, TSPAN1, TSPAN15, TSR2, TTC7A, TTI2, TTLL4,
TUBA1A, TUFT1, TUSC2, TUT1, TXN2, TXNDC17, TYSND1, U2AF1, U2AF2, UBB, UBD, UBE2I, UBE2L6, UBE2Z, UBQLN4, UFD1, UQCC5, UQCR10, UQCRQ, UROD, VAMP2, VAMP5, VAMP8, VASP, VPREB3,
VPS18, VPS33B, VPS4A, VSTM2L, VXN, WDR4, WDR55, WNT9A, XTBD1, YDJC, YIF1B, YJU2, YKT6, YRDC, ZBTB3, ZC3H7B, ZFPM1, ZG16B, ZMYND19, ZNF213, ZNF276, ZNF316, ZNF428, ZNF488, ZNF517,
ZNF524, ZNF541, ZNF580, ZNF593, ZNF764, ZNF771, ZNF775, ZNF784, ZNHIT3, ZSWIM9
